Organism: Homo sapiens
Source: Harmonizome dataset NIBR DRUG-seq U2OS MoA Box Gene Expression Profiles
Set type: drug perturbation
Association: gene-drug perturbation associations by differential expression of gene following drug perturbation
Measurement: gene expression by RNA-seq

Increased expression (1):
BATF

Gene list: AA-42-JP76_0.01uM
Dose=0.01uM, Imiquimod, Interferon Inducers;TLR7 Receptor Agonists targeting NQO2, TLR7 (Novartis, 57469)
Link: https://pubchem.ncbi.nlm.nih.gov/compound/57469
